# O-Glcnac Transferase Fine-Tunes Myc-Dependent GSE121472 1

Organism: Homo sapiens
Source: Enrichr library RNAseq Automatic GEO Signatures Human
Set type: genes differentially expressed between conditions of a GEO RNA-seq study

Up-regulated or higher (250):
AARS1, ABHD4, AC240274.1, AC241377.1, ACACA, ACP5, ADGRF5P1, ADM2, AGGF1P2, AGXT, AJUBA, AKAP5, ANKRD11, ARHGAP9, ARIH2OS, ARRDC3, ATF3, ATF4, ATP6AP1L, ATXN7, BCAT1, BCL11B, BLTP3A, BTN3A1, C2orf15,
C4orf50, CAMKK1, CARS1, CBLB, CCSER2, CD109, CDC37L1, CDHR2, CDRT15P14, CEBPB, CEBPG, CECR7, CEP164, CEP170, CHAC1, CLEC1A, CLIC4, CLUHP10, CLUHP4, COBLL1, COXFA4L2, CRY1, CT476828.20, CTD-3088G3.8, CTH,
CXADRP2, DCAF4, DDIT3, DDIT4, DHCR7, DISP1, DNAJB9, DNAJC28, DOP1A, DRC8, DUX4L26, EIF3CL, ELFN1, EPRS1, FAM167A, FAM27E3, FAM86B1, FAM86DP, FAM86JP, FBLN1, FBXO42, FER1L6, FGF21, FGFBP3, FGL1,
FHAD1, FOXD4L4, FUT1, FUT3, GARS1, GOLIM4, GPCPD1, GPT2, GPX8, HEXIM2, HS2ST1, HSPA13, IDNK, IFRD1, IKZF5, INHBE, INSIG1, IQCN, ISCA1P4, ISL2, JMY, KIAA0825, KICS2, KIF3A, KLHL31,
KRCC1, LCA5L, LMBRD2, LMO4, LMO7, LPIN1, LPO, LRRC37A6P, LRRC74B, LRRC8D, LSS, MAP4K1, MITF, MMAB, MT-ND3, MTHFD1L, MTHFD2, MYC, MYH3, NBPF1, NCOA7, NCR3LG1, NEK8, NOB1, NPIPA1,
NPIPB4, NPIPB5, NPIPB6, NR1D1, OSBPL6, OTUD1, PACSIN2, PCLO, PDK1, PIK3CA, PKD1, PKD1P1, PKD1P6, PLK3, PLRG1, PMAIP1, PRKAR1B, PRNP, PRTG, PSAT1, PSPH, PTPN13, PXK, RAB39B, RAB3IL1,
RAP1GAP2, RCC2, RDH10, RGPD8, RGS16, RHBDD1, RIOX2, RNF125, RNF146, RNF170, RNF41, ROCK1P1, RP11-187C18.3, RP11-548K23.11, RP5-1022E24.6, RPS11P6, RPS4XP16, RRP12, RSAD1, RUNDC3B, RWDD2B, SARS1, SC5D, SCAI, SDCCAG8,
SEPHS2, SERPINB8, SESN2, SETD6, SHBG, SIRPB1, SLC10A5, SLC19A2, SLC1A4, SLC1A5, SLC20A2, SLC25A36, SLC2A11, SLC2A6, SLC31A1, SLC38A1, SLC3A2, SLC4A5, SLC6A9, SLC7A1, SLC7A11, SLC7A5, SMAD9, SMG1P1, SMG1P3,
SRP54-AS1, STAMBPL1, STARD4, STC2, STOML1, STRIP1, TAPT1, TARS1, TES, TEX22, TFAP4, THNSL1, THRSP, TMED7-TICAM2, TMEM154, TMEM231, TMEM260, TMEM267, TMEM43, TMOD2, TMPRSS9, TNFSF4, TRAK2, TRIB3, TRIM11,
TRIM25, TUBE1, ULBP1, USP45, VLDLR, VWDE, WARS1, WDR19, WNT10B, XPO5, YARS1, ZBTB2, ZCCHC7, ZEB1, ZFAND1, ZNF182, ZNF425, ZNF48, ZNF648, ZNF667, ZNF674, ZNF773, ZNHIT6, ZNRF2P2, ZZZ3

Down-regulated or lower (250):
ABCD1, AC004980.9, AC006116.27, ACER2, ACTB, ADAMTS1, ADNP2, AGRN, AL078584.1, ALPK3, AMD1, ANKRD13C, ANKRD34B, ANKRD9, AR, ARHGAP33, ARL4C, BCL2L1, BCL3, BDP1, BRD3, BTBD2, BTG1, BX842568.2, C12orf75,
C19orf33, C19orf48P, C19orf81, C2orf72, C9orf152, CA12, CAMKK2, CASTOR1, CBX2, CCDC117, CCDC9, CCND1, CCNE1, CDKN2D, CDR2L, CDYL2, CEBPA, CITED4, CLIC1, CNN2, CORO1A, CORO2A, COX7A1, CSPG4P11, CTC-360J11.4,
CTDSP1, CYREN, DAPK3, DAZAP1, DCAF6, DNAJB1, DNAJC22, DOLPP1, DUSP1, DUSP4, E2F3, ECHDC3, EEIG2, EFCAB14, EFNB2, EHF, EXOC8, FAM110A, FAM219A, FARP2, FASTKD5, FGFR3, FGFRL1, FHOD1, FLYWCH2,
FOXJ2, FOXO6, GATA2, GLYATL1P1, GPATCH2, GPC1, GPR158, GRB7, GRK1, GRTP1, HIVEP1, HMG20B, HMGXB4, HOXB13, HSPA1B, HYAL3, IFFO2, IGSF8, ING5, ITPKB, JAG1, KCNN2, KCNS3, KIAA0930, KLK2,
KLK3, KLK4, LMF2, LRRC3, LSM14B, LUC7L2, MAF, MAFB, MAGEC1, MAGEF1, MAK, MAP2K3, MAP3K11, MAP3K14, MAP7D2, MARK2, MED9, METTL25, MIDN, MLEC, MMD, MMP15, MMP7, MOB3A, MPHOSPH6,
MTMR14, MTMR4, MUM1, MXD1, MXD3, MYDGF, MYO1E, MYZAP, NDRG1, NET1, NEURL1B, NFKB2, NFKBIA, NHSL3, NKD1, NKX3-1, NNMT, NR4A1, NRARP, NUAK2, NUDT4, NUMBL, OGA, OTUD3, PAQR4,
PBX4, PCBP1, PDCL, PEG3, PEX19, PHF23, PHLDA1, PHLPP1, PIM1, PLCXD1, PLEKHG2, PLEKHO2, PLIN3, PLK2, PLPP1, POLB, PPP1R3B, PRMT9, PRR14, PRR16, PTGER4, PYGO2, RAB3D, RAB40B, RALB,
RBM10, RBM12, RFLNB, RHOB, RHOV, RHPN2, RIPOR2, RNF122, RP11-296A16.1, RP11-467H10.1, RP11-73M18.2, RP13-39P12.2, RP5-862P8.2, RSPH10B2, RTN4RL1, RUSC1, RWDD2A, RYBP, S1PR3, SAMD4B, SDHAF2, SFPQ, SH3PXD2B, SIN3A, SLC16A10,
SLX1A, SMAD6, SMIM10L2B, SMIM31, SMTN, SNN, SNRNP35, SOX11, SP1, SP2, SPATA2L, SRF, SRGAP2, TBC1D10A, TBX10, TENT5C, TFAP2C, TIGD3, TINF2, TMC8, TMEM164, TMEM184C, TMPRSS2, TOB1, TRAPPC2B,
TRIM49D1, TRIM62, TRNP1, TTYH3, UNK, USP43, VPS37C, WBP4, YIPF1, YOD1, YRDC, ZACN, ZBTB10, ZBTB16, ZC3HAV1, ZCCHC24, ZIC3, ZMIZ1, ZNF256, ZNF397, ZNF552, ZNF560, ZNF653, ZNF701, ZNF784

Study: GSE121472
